# BRD-A13122391_16-HYDROXYTRIPTOLIDE_DV90_6.0_h_0.08_um

Organism: Homo sapiens
Source: Harmonizome dataset LINCS L1000 CMAP Signatures of Differentially Expressed Genes for Small Molecules
Set type: small molecule perturbation
Association: gene-small molecule associations by differential expression of gene following small molecule perturbation
Measurement: gene expression by L1000 assay

Increased expression (84):
1060P11.3, ACOT13, ADD3, ANOS1, ARMCX2, ASPN, BASP1, BEX4, BHLHE41, CCN1, CCN2, CDC42, CLCA4, CLIC4, CLU, COL11A1, COL1A1, COL1A2, COL3A1, COL5A2, COL6A3, CPVL, CSF2RB, CSRP2, CTSZ,
CYP26B1, CYP4B1, DHDDS, DHRS2, DOK5, E2F2, ECM2, EDNRA, EGFL6, EMP1, EZR, FAP, FBN1, FGFR3, FNBP1, FOLR1, FSD1, FST, GAS1, HIP1, HIRA, HLA-DQA1, ICAM3, IFT57, IGF2BP3,
KCNJ16, LIMCH1, LOXL2, LRRC15, LRRC17, MDFIC, MME, MNAT1, MSMB, MXRA5, MYOF, NQO2, PDE8B, PDGFRL, PLPP1, POSTN, PPL, PRKD3, PSPH, QPCT, RGS5, SGK1, SMYD3, SNCA, SNX10,
SPARC, TMPRSS3, TMSB15A, TOPBP1, TUBA1A, UCHL1, VIM, VWA5A, ZSCAN18

Decreased expression (73):
CALML5, CXCL5, MYC, XBP1, EPHB3, HPGD, DDIT4, NUP62, NFKBIA, AKR1B10, LTF, CXCL13, IGHM, WASHC4, IGL, MUC5B, IGFBP4, HSPA1A, GPM6B, CXCL8, C4BPA, IGKV1-5, IL1R2, FOXA2, MID1IP1,
GRWD1, ARPP19, PTPN12, POU2AF1, DNAJB1, CCNA2, GAPDH, AUTS2, TFF3, CXCL1, CEBPB, ADORA2B, SPDEF, CXCL3, IL32, CXCL2, TGM2, CCL20, RHOB, IER3, MLPH, CHERP, SPTBN1, IGLV3-19, SPINK1,
FKBP11, SUV39H1, TCN1, TIMM9, POLR1D, RPP38, AURKA, SPRY2, GALNT10, HSPA6, CDC42EP4, JMJD6, F12, DUSP4, CDKN1A, ENC1, TFB2M, SERPINA1, STK10, CA12, IGKV4-1, IGKC, TOP2A
